# BRD-K69671285

Organism: Homo sapiens
Source: Harmonizome dataset LINCS L1000 CMAP Chemical Perturbation Consensus Signatures
Set type: small molecule perturbation
Association: gene-small molecule associations by differential expression of gene following small molecule perturbation
Measurement: gene expression by L1000 assay

Increased expression (284):
NIT1, ADAMTSL4, FAT1, STX4, COASY, ZBTB24, NUDC, MAGEA3, MAGEA12, CFD, EBNA1BP2, MAGEA11, TPBG, ADAMTS3, ELOVL5, CNTN5, SSR2, GPR161, PPP1R9A, SEC24B, HRH3, KRT19, PFDN2, QSER1, LOC155060,
SLC7A7, FABP6, BAIAP2L2, ACKR4, MFSD6, ADAT1, CYP4B1, KLHDC2, VEGFD, VTCN1, SFMBT1, HS2ST1, AMIGO2, PTPN18, SLC5A7, PBX1, RPGRIP1L, DPEP1, SNX13, PCDHB1, BICC1, RFX3, ARRB2, EGLN3, TMEM50A,
CST5, MYB, RPS2, SLC11A1, NDUFB2-AS1, DUS2, GPR12, IFNA21, CNDP2, GRIA1, EFHC1, KRT18, INSIG1, IFNA14, RTL8A, APOD, NAA11, PKP3, REV3L, RUBCNL, TRIM14, SLC26A10P, HSD17B7, PRSS21, ZNF75D,
KIAA0319, ROR2, WWC1, PAN2, PLA2G12A, TUBAL3, PMM2, LPCAT3, PHACTR4, SLC7A11, LAIR1, MC4R, LAMA5, CLK2, SLC35E2B, PDZK1, GABBR1, CYB5B, MTCL2, DRD2, GDF9, FAM86C1P, PFKFB3, EFNA4, SLC22A5,
GPR6, TNNI3, TRIM38, DPH2, EREG, TP53I11, TXNL4B, PTPRF, NR2F6, S100A4, FAM184A, FDFT1, SCARB1, FKBP9, SLC1A6, VPS54, CAMK1D, CDK20, EXPH5, B4GALT2, PDGFC, CCDC177, RPL13P5, TNFSF9, FAM50A,
CACNB2, TAFAZZIN, CLUHP3, SETX, DNAI7, PPP1R17, AFF1, ZNF652, TRIP11, COLEC12, HNRNPR, STAMBPL1, RUNX1T1, PRELID3B, NOVA1, RNFT2, TM4SF20, COPZ1, NBEA, NUP62CL, NF2, SEMA3C, MAGEC1, FBLN1, UPK1B,
RNPEP, EPCAM, CASP8, KIAA0753, SHMT2, NSUN5P1, SCD, FAM20B, MYD88, RPL10, KIR2DL4, THAP7, MAGEA10, L2HGDH, FOXA1, UBXN7, KIAA0040, DGKA, CNKSR1, GRIN2C, OR2F1, BLMH, ARHGAP45, SRSF4, PTPRO,
STAT3, SLC25A20, MPC2, PRAME, TRANK1, KIF5C, GJA1, TTC21B, SCUBE2, DENND4C, CFAP69, ENPEP, RAB25, RARRES1, DSG2, TCIRG1, CTLA4, KRT8, PLAGL1, RANBP1, GRB14, IFT22, ZNF415, ZNF654, IFNA16,
RBM4, NXPH3, NUP93, COL15A1, FBXL6, SKAP1, ZNF266, TUBA3D, ELF3, EPB41L1, RAB15, AGFG2, SRSF7, PDIA5, ENGASE, PCBD1, CELSR1, SERPINA1, RHPN1-AS1, ARID3A, TMEM134, PWP2, SRCAP, ROPN1B, CIDEC,
NPAS2, TAS2R1, GABRA6, CDH17, OLR1, ACSL1, TAB2, CCS, ZNF232, LBR, EWSR1, CFAP298, ABCC1, SMPD3, DGAT1, MSR1, TULP4, HMGCS2, ARF5, CAMTA2, PITPNA, KCND3, THBS3, PILRB, EIF3I,
PCLO, SREBF1, IRF2, ARPP19, DEDD, BRWD1, TRPS1, TAS2R13, ABCA7, GABRE, METTL25B, IL10, PARP12, ESR2, GPRIN2, CCZ1B, MEP1B, PELI1, ASMTL-AS1, RBM28, TCOF1, SLITRK2, CCL8, EPS8L2, INHBA,
FGD6, SETDB1, RIPOR1, CD2AP, RPA1, PSMB1, DCLK2, B4GALNT1, PKD1

Decreased expression (283):
ARHGAP22, RABIF, CNPY3, CPAP, MYH15, SHROOM2, PCSK2, DIRAS3, HCN2, PTTG1, GCGR, KLF12, SOX2, SLC18A3, TBCC, GJD2, DHFR, OTOR, QTMAN, ART4, APOC2, HOXC8, LAT2, LYRM4, PTCH2,
MAG, ONECUT1, COLGALT2, WDR1, HOXB8, BEND5, HPD, CYP7B1, DEPP1, TIMP3, CCNB2, ETNK2, GPR45, PPP2R2B, MAP2K5, SETD3, ACHE, CCNK, SATB1, LIN7A, CDH16, CHST7, DSCAM, SMYD2, NDUFA2,
ALDH4A1, ACSS3, CCDC70, NCOA2, UBA52, POP5, KHDRBS3, NINJ2, BEX3, GAP43, CD33, LMX1B, CRYBB3, TEK, SLC9A7, FOXL1, PIPOX, HCRT, CCL16, PITPNC1, PDK1, TMEM115, PAH, ARMC8, ST7L,
RAB27B, WSCD1, PEBP1, MEA1, CATSPERG, CORO2B, PPP1R2C, SATB2, ROBO4, NYX, PLPBP, ABCB11, ST6GAL1, SLC22A8, RNGTT, SBNO1, ARSD, TTC1, GHRHR, ZBTB7C, ALDH3A2, KCNJ1, NVL, GID4, COX6A1,
MARK1, FNDC8, RPL36, PCDHGC3, SIGLEC15, ZPR1, STEAP1B, TG, ST3GAL4, C1orf54, RHCG, PRDM16, NPAS1, TSLIG3A, TACR1, POLR3D, GSN, AKAP6, GPR135, FSHB, FRS3, TRIB2, TOR1A, FGF17, CRYGD,
COX17, SOX21, RPS14P3, RABGAP1, ATOX1, MYO16, NKX2-8, SOCS2, SRPRB, SIX5, CLINT1, RPS27L, IRGC, CLTCL1, TEX13A, POU6F2, CUL2, NELL1, ELL2, AGL, PLIN4, ATP2B3, CA5A, SSTR1, VPS8,
STAC, SLC17A9, BDKRB1, AIF1, TNFRSF17, MRPL36, LMTK2, COL4A1, NXPE3, HOXD10, TBC1D29P, TNFRSF10D, ABCB9, SH3YL1, CETP, S100B, NLGN3, CHRNA4, PPP1R37, GM2A, LPAL2, LGALS2, AHCYL2, NACA2, DNASE1L3,
CCNB1IP1, RAD51D, CD79B, ITGB6, FBXO21, KIF17, SLC22A6, PIGK, DPYS, ABCA8, CD177, UBA2, DRD4, MYL1, BFSP2, SSTR5, ZNF140, PLEKHO2, MGAT5, PLA2G10, POU3F1, TP53BP2, PIP5K1B, DNAH17, ABRAXAS2,
TIMM22, SLC7A2, SPIDR, CAPN9, RP2, SACK1E, CLPB, JAM3, SLC4A1, ARHGAP21, ATOH1, AAMDC, CALY, PCDHGA3, PTDSS2, G6PC1, SPRY4, ARG1, FXYD7, PSMG2, BCAS1, FXN, SPP2, AKAP4, ALDH6A1,
GATC, GRAP2, LXN, FXYD6, KCNQ4, TCTA, LOC283683, SLITRK3, DOCK5, HJURP, TAF13, GABRR2, MTARC1, APOM, PPP2R5E, F13B, KRT16, TZMP1, TUBBP5, UBAP1, HUS1, CPN2, CSDC2, RNPS1, CD160,
DDX25, PLG, CD5L, PPARGC1A, PURA, DEGS1, FGF8, FZD8, GRIA4, RNASEH2A, BLM, EPHA4, RBMS3, SCAMP2, PHF24, FTCD, EMC6, LILRA2, FFAR3, MRPS18A, SNAP91, MASP2, DBR1, RNF38, KAT7,
KCNQ3, NKX2-2, IPCEF1, CDYL, TAF5, ETV2, TNNT2, MTERF4
